Organism: Homo sapiens
Source: Harmonizome dataset NIBR DRUG-seq U2OS MoA Box Gene Expression Profiles
Set type: drug perturbation
Association: gene-drug perturbation associations by differential expression of gene following drug perturbation
Measurement: gene expression by RNA-seq

Increased expression (217):
TIMP1, RPL18, KISS1, EIF4EBP1, RPL28, RPL18A, VGF, RPL37, MT2A, RPS28, LGALS3BP, RPS5, SLC3A2, SQSTM1, RPLP1, RPS21, ID3, FKBP1A, SLC1A5, ATP6V0B, RPLP2, MRPL13, CST3, SHMT2, CD63,
C12orf57, RPL19, SSR4, RPL13A, VIM, ID1, S100P, ITGB5, RPS15, RPL36, HDAC5, ATF4, RPL35, GPX4, RPL31, NUPR1, DDIT4, MYL12B, RPS11, PPIB, RPS16, RPS10, NTRK1, MYDGF, SERF2,
GRINA, PYCR1, NOP53, FAU, EIF3K, PHGDH, SELENOM, ZNF90, FXYD5, RPS18, ATP5MC2, HMGA1, DPM3, EIF1, HRNR, RPL15, CHPF, RPL3, PRAF2, RPL11, A2M, RPL4, GSTP1, RPS9, KRTAP13-2,
RPS13, RPL8, FKBP2, VPS28, ERGIC3, TNFRSF12A, LSM7, ERP29, C19orf33, RPS27, NR4A3, NR4A1, FAAP20, UBA52, SCG5, GRN, RPS14, RPL38, INSL4, WDR45, COX7C, TRIB3, KRT81, RSL24D1, SESN2,
RPL23, RPS3, MFGE8, ANGPTL4, IMPDH2, LY6E, OSCAR, TMSB10, GNG11, EEF1D, SCARA3, CLEC11A, ELOB, PHC2, VAPA, RACK1, TMEM205, NPC2, CTSB, NBEAL1, PFDN5, RPL27A, ETHE1, GET3, CITED2,
MZT2B, CHAC1, ECI1, MAF1, RPL12, COX6B1, FTL, COX6A1, RPL27, GOLT1A, P4HB, RNASEH2A, ABHD14B, RPS17, CCN2, HEXA, RPS6, LRP10, TXNRD1, CDPF1, ARPC4-TTLL3, SUN3, PQBP1, PLAUR, GAPDH,
FES, CATSPER1, RPS23, ANTXR1, PCK2, BEX2, SLC25A6, COMT, PFN1, RNASEK, RPS15A, ITGA2, MZT2A, MAP2K3, AVPI1, ABHD4, PTGS1, MUC5AC, GDF15, CLIC5, RHOC, TNNI3, SLC52A2, SAA2, FOXO1,
RFNG, TGFA, COX7A2L, ITPA, OAZ1, EIF3L, SLC48A1, PSMB5, RPS8, KLF2, DRC4, GLRX, PER1, RPS4X, RPL26, CCND2, MYL12A, MCTP1, CSTA, ZNF593, MAGED2, SERP1, DHRS3, CEBPB, SHC1,
JDP2, RPL32, NDUFS4, ETV5, NQO1, RDH10, MAST3, CBX6, UBC, GALE, VASN, HAX1, BLOC1S1, SDSL, BAX, TRAF4, UXT

Decreased expression (154):
JPT1 KRT75 AP1M2 TPM1 REXO2 TMSB4X RRM2 PDLIM1 COTL1 DHCR7 HNRNPD ANXA2 MTCH1 CNN1 MARCKSL1 TUBA1B SCD DHRS2 CSE1L TFDP1 TGFBI KRTAP2-3 HNRNPAB HMGCS1 BIRC5
STMN1 NF2 PTMA PGRMC1 LAYN CNN3 CALB2 DNAJB1 RAN TUBB4B RBM3 CALM2 UBE2C CPA4 TAGLN GLS2 MRPL14 ATOX1 NOP56 MRPL20 PFDN1 NREP SUMO2 CENPM EDN2
GLO1 HNRNPA2B1 CCBE1 PGAM4 UGP2 CYCS SLC25A21 CLDN4 ROGDI SRSF2 SDF2L1 CAPN2 PSMC3IP PCLAF SDC1 LCTL CDKN3 NUDT15 TPI1 AMPH MAPK9 DEF8 TUBB SOAT2 CRABP2
DNAJC5 LAMC2 GADD45B SH3D19 EEF1A2 TCP1 CCNE1 HMGCR ZBED11 SNX18 KTN1 YWHAQ CYB5A ARL4C MSMO1 ADGRG1 HMGN3 DPYSL3 PRELID1 FASN HSPA1A ZWINT S100A10 ACKR3 CDA
LMBR1 CHRFAM7A RAB7B RTN4R BNIP3L PGK1 UAP1 MAGEA12 MRPL58 DYNLL1 SLC12A7 MELK PLEKHG3 HDGF NDUFAF8 P4HA2 PLCE1 DNAJC1 MMP23B TMEM97 YWHAH ZNF326 DLGAP5 TIMP3 MCAM
PKIB RHOBTB3 PARP1 GTF3A DCBLD2 ANLN PDE7A HAUS2 TUB SNRPC ZXDB XPO1 UCP2 CENPX KPNB1 APOLD1 SLBP TUFT1 FAM91A1 MAB21L4 AK1 TRA2B GNL3 ARID5A PBX3
WNT11 RRM1 CDCA3 TUBA3C

Gene set: BE-25-UR78_10uM
Dose=10uM, Tpca-1, IKK-2 (IKK-beta) Inhibitors targeting CHUK, IKBKB (Novartis, 9903786)
Link: https://pubchem.ncbi.nlm.nih.gov/compound/9903786
